# LPS

Organism: Mus musculus
Source: PTMsigDB
Category: sites that change under a treatment, curated by PhosphoSitePlus

Proteins with sites that go up (19):
- Stmn1 (stathmin 1): S38 up; PMID 20531401, 26082487
- Rela (Rela proto-oncogene, NFKB subunit): S276 up; S534 up; PMID 9150141, 15858576, 19291859, 12672795, 15980040, 16840782 and 2 more
- Ikbkb (inhibitor of kappaB kinase beta): S181 up; PMID 15980040, 15113757
- Mapk14 (mitogen-activated protein kinase 14): T180 up; Y182 up; PMID 15972681, 15266021, 17073824, 17906627, 20531401, 21441935 and 1 more
- Atf2 (activating transcription factor 2): T51 up; T53 up; PMID 17073824, 20531401
- Pxn (paxillin): S126 up; S83 up; PMID 16537926, 20531401
- Mapk8 (mitogen-activated protein kinase 8): T183 up; Y185 up; PMID 15972681, 21441935, 20531401, 19291859
- Zfp36 (zinc finger protein 36): S52 up; S178 up; PMID 16508015, 20531401, 26002976
- Jun (Jun proto-oncogene, AP-1 transcription factor subunit): S63 up; S73 up; PMID 12881422, 19109180, 20531401
- Rtn4 (reticulon 4): S105 up; PMID 16095439, 20531401
- Lcp1 (lymphocyte cytosolic protein 1): S5 up; PMID 7897227, 20531401
- P42225: S727 up
- Irf3 (interferon regulatory factor 3): S388 up; PMID 21617041, 21441935
- P68433: S10 up
- Q60680: S180 up
- Rps6ka5 (ribosomal protein S6 kinase A5): S375 up; PMID 19109180, 17906627, 20531401
- Gsk3b (glycogen synthase kinase 3 beta): S9 up; PMID 15113757, 17906627
- Nfkbia (nuclear factor of kappa light polypeptide gene enhancer in B cells inhibitor, alpha): S32 up; S36 up; PMID 12672795, 15199053, 12177064, 15980040, 15113757, 19270718 and 1 more
- Akt1 (Akt serine/threonine kinase 1): S473 up; PMID 12686553, 12672795, 12052823, 11812769, 11724787, 19289601 and 2 more
